# Dimethyl fumarate_SK-MEL-2

Organism: Homo sapiens
Source: Harmonizome dataset Tahoe Therapeutics Tahoe 100M Perturbation Atlas
Set type: drug perturbation
Association: gene-drug perturbation associations by differential expression of gene following drug perturbation
Measurement: gene expression by RNA-seq

Dimethyl fumarate perturbation in SK-MEL-2 cell line (Tahoe Therapeutics)

Increased expression (100):
FN1, FMN1, FNDC3B, HSP90AB1, NAV2, LDHA, PABPC1, MSN, CTNNA1, PGK1, FLNA, IGF2BP2, CLIP4, ANKRD28, CENPF, SPTBN1, ENO1, CANX, IL1RAPL1, FMNL2, GOLGA4, SPAG9, XRCC6, NOTCH2, SREBF2,
EEF2, GLS2, MYH9, INPP5F, AKT3, RPL3, AKAP12, NAMPT, LOC112694756, LAMP2, ICAM1, NEDD4L, SETD5, SFTPA2, RTN4, ADAM17, KAZN, TPM3, DYNC1H1, CHST11, ITGB5, ANLN, PMEL, ANXA2, PRELID2,
FRMD5, CSDE1, PTPN12, ZNF292, CLINT1, HSPA8, TSC22D2, ERO1A, HELZ, POTEF, MAP4, EP300, UBA6, EPB41L2, TOP2A, CHD1, TXNRD1, PPFIBP1, PSME4, MKI67, MSI2, BRWD3, OGA, NPM1, CORO1C,
AFDN, PTTG1IP, DHX15, WWTR1, RBPJ, RNF145, ANXA5, EGLN1, PTBP2, CALD1, DCBLD2, ACTN1, UBR4, PKM, YEATS2, RHOA, UBE2E2, OXSR1, CLIC4, ABL2, MMP12, SCAF8, PLEC, CCNL1, RLF

Decreased expression (100):
- MT2A (metallothionein 2A)
- NLGN1 (neuroligin 1)
- TMSB10 (thymosin beta 10)
- RPLP1 (ribosomal protein lateral stalk subunit P1)
- RPL35A (ribosomal protein L35a)
- RPS3 (ribosomal protein S3)
- RPL34 (ribosomal protein L34)
- FTL (ferritin light chain)
- TPT1 (tumor protein, translationally-controlled 1)
- RPS6 (ribosomal protein S6)
- RPL23 (ribosomal protein L23)
- MT1X (metallothionein 1X)
- RPL37A (ribosomal protein L37a)
- RPS13 (ribosomal protein S13)
- RPLP2 (ribosomal protein lateral stalk subunit P2)
- RPS12 (ribosomal protein S12)
- PTMA (prothymosin alpha)
- RPL31 (ribosomal protein L31)
- RPS21 (ribosomal protein S21)
- RPS23 (ribosomal protein S23)
- RPS29 (ribosomal protein S29)
- VIM (vimentin)
- RPL12 (ribosomal protein L12)
- RPL32 (ribosomal protein L32)
- RPL38 (ribosomal protein L38)
- RPS8 (ribosomal protein S8)
- RPS19 (ribosomal protein S19)
- RPS24 (ribosomal protein S24)
- RPS27A (ribosomal protein S27a)
- RPL9 (ribosomal protein L9)
- S100A9 (S100 calcium binding protein A9)
- RPL36A (ribosomal protein L36a)
- RPL36 (ribosomal protein L36)
- IMMP2L (inner mitochondrial membrane peptidase subunit 2)
- RPS16 (ribosomal protein S16)
- RPL37 (ribosomal protein L37)
- EFCAB13 (EF-hand calcium binding domain 13)
- AGAP1 (ArfGAP with GTPase domain, ankyrin repeat and PH domain 1)
- IFI6 (interferon alpha inducible protein 6)
- INTS6 (integrator complex subunit 6)
- RPS14 (ribosomal protein S14)
- IFIH1 (interferon induced with helicase C domain 1)
- EIF1 (eukaryotic translation initiation factor 1)
- RPL26 (ribosomal protein L26)
- FOXP1 (forkhead box P1)
- HNRNPH1 (heterogeneous nuclear ribonucleoprotein H1)
- MAGI2 (membrane associated guanylate kinase, WW and PDZ domain containing 2)
- RPS27 (ribosomal protein S27)
- PDE10A (phosphodiesterase 10A)
- SEC61G (SEC61 translocon subunit gamma)
- SOX5 (SRY-box transcription factor 5)
- RPL35 (ribosomal protein L35)
- AUTS2 (activator of transcription and developmental regulator AUTS2)
- RPL11 (ribosomal protein L11)
- SP100 (SP100 nuclear body protein)
- IFI44L (interferon induced protein 44 like)
- IER3 (immediate early response 3)
- HDAC4 (histone deacetylase 4)
- PFKFB4 (6-phosphofructo-2-kinase/fructose-2,6-biphosphatase 4)
- ARPC1B (actin related protein 2/3 complex subunit 1B)
- LAMTOR5 (late endosomal/lysosomal adaptor, MAPK and MTOR activator 5)
- TMTC2 (transmembrane O-mannosyltransferase targeting cadherins 2)
- RPL28 (ribosomal protein L28)
- ATP5F1E (ATP synthase F1 subunit epsilon)
- MARCKS (myristoylated alanine rich protein kinase C substrate)
- RPS15 (ribosomal protein S15)
- RPL27A (ribosomal protein L27a)
- PRAME (PRAME nuclear receptor transcriptional regulator)
- TBCA (tubulin folding cofactor A)
- ROBO2 (roundabout guidance receptor 2)
- ST13 (ST13 Hsp70 interacting protein)
- RACK1 (receptor for activated C kinase 1)
- GNGT1 (G protein subunit gamma transducin 1)
- EHBP1 (EH domain binding protein 1)
- RPS11 (ribosomal protein S11)
- MTHFD1L (methylenetetrahydrofolate dehydrogenase (NADP+ dependent) 1 like)
- RPS25 (ribosomal protein S25)
- CADM1 (cell adhesion molecule 1)
- ENTHD1 (ENTH domain containing 1)
- RPL5 (ribosomal protein L5)
- NAP1L1 (nucleosome assembly protein 1 like 1)
- RPL8 (ribosomal protein L8)
- CALM1 (calmodulin 1)
- ITPR1 (inositol 1,4,5-trisphosphate receptor type 1)
- UQCRB (ubiquinol-cytochrome c reductase binding protein)
- HLA-B (major histocompatibility complex, class I, B)
- SLC38A1 (solute carrier family 38 member 1)
- RPS20 (ribosomal protein S20)
- IFI16 (interferon gamma inducible protein 16)
- SLC25A37 (solute carrier family 25 member 37)
- PNRC1 (proline rich nuclear receptor coactivator 1)
- GPATCH2L (G-patch domain containing 2 like)
- RPL30 (ribosomal protein L30)
- TFPI2 (tissue factor pathway inhibitor 2)
- IFITM3 (interferon induced transmembrane protein 3)
- RIGI (RNA sensor RIG-I)
- RPL19 (ribosomal protein L19)
- HSPA5 (heat shock protein family A (Hsp70) member 5)
- COX7A2 (cytochrome c oxidase subunit 7A2)
- WNT2B (Wnt family member 2B)
